# CKB

Organism: Homo sapiens
Source: Harmonizome dataset CM4AI KOLF21J CRISPRi Gene Perturbation Atlas
Set type: gene perturbation
Association: gene-gene perturbation associations by differential expression of gene A following perturbation of gene B
Measurement: gene expression by RNA-seq

creatine kinase, brain. The protein encoded by this gene is a cytoplasmic enzyme involved in energy homeostasis. The encoded protein reversibly catalyzes the transfer of phosphate between ATP and various phosphogens such as creatine phosphate. It acts as a homodimer in brain as well as in other tissues, and as a heterodimer with a similar muscle isozyme in heart. The encoded protein is a member of the ATP:guanido phosphotransferase protein family. A pseudogene of this gene has been characterized. [provided by RefSeq, Jul 2008] (NCBI Entrez Gene Database, 1152)

Increased expression (245):
TFEC, CALR3, DUSP9, PCDHGB1, PRODH2, CD160, RXFP2, SLC26A9, CABP5, KRT222, TAS1R1, JOSD2, LOC124900192, PRR4, LYZ, LOC124903233, EOMES, DPPA3, TDRD9, SPMIP10, BTBD19, RGS8, FPR2, CLDN9, COLEC10,
NUDT18, CRYGN, CLEC14A, ZAP70, INHBB, DMP1, INHBC, TMEM95, RNF17, PLVAP, WT1, ACR, ITK, RGPD3, MYOM3, TCAF2, NUGGC, GYPB, ASPA, SLC30A4, FNDC7, SIGLEC9, SULT1A4, C1orf141, LRRC55,
TMEM191B, IL5RA, KHDC3L, CRB1, SCN2B, ADGRE1, GIMAP4, ERVFRD-1, C3orf85, GASK1B, FYB1, STING1, DDC, ST6GALNAC2, BEND2, TYROBP, GPR35, RTL9, SPATA46, CFAP299, SMIM47, EXOC1L, WASL-DT, H3C14, MYMK,
CIBAR2, MUCL3, OR9H1, ELOVL3, CYP2C9, CYLC1, RGS21, RASAL3, MYOG, GDF7, MYOC, KCNT1, MIA, SLC22A25, C7, IL1RN, GDF9, ASB4, TSPAN8, OR52E4, SPATA25, UGT2B4, KL, SDR16C5, RNF183,
KCNG4, ZNF670, ATP6V0D2, BPIFC, WFDC9, PADI6, PPP1R12B, C9orf50, GPRC5A, MUC17, CCL15, OR14J1, SLX1A, ZNF648, MUC7, TMEM61, KAZALD1, ARHGAP20, BRDT, TBCA, C9orf57, EDN2, SCN3A, AMER3, CARNS1,
LCT, CLCA1, ADORA1, TRPM8, CPSF4L, MAGEC3, SIRPG, CHRNA6, SLC36A3, SPAG6, FGF7, ERAP2, PDK4, DDX53, STAP1, KCNA5, CNR2, DRC7, CYP4B1, ZP2, MB, FGG, NPC1L1, PTPN20, PITX1,
CD33, ZC2HC1B, CSF1R, MOS, PITX2, LBR, TXN, YY2, ERICH6, REEP1, LGALSL, STAM, PRPF18, CD9, MID1, RNF130, EAF2, PIK3R5, GRPR, NID2, METRN, FBXO34, PRUNE1, CDK5, SEPHS2,
VCF1, CENPE, ANKRD13A, LRRC51, EP300, SUSD3, TIMCC, ARPC3, TMEM132A, IRX1, SLC22A8, MROH5, RASSF10, MRPL24, FAM222A, COL20A1, ALAS2, MAML1, TAF9B, STBD1, ZNF519, SRSF2, BLOC1S3, BBLN, PGR,
RALGAPA1, RPS29, REEP2, S100A13, C22orf39, CNOT10, PEPD, LPCAT4, WDR7, P2RY14, WBP4, EGLN3, GABRP, CAB39, MBP, YPEL2, SHPRH, PHF13, SLC35B1, LCMT2, ZFP1, ABCA1, NDST4, UTP11, THNSL2,
KCNG2, NDUFA11, LOC102723564, EPC2, PLA2G15, MUSTN1, DPP6, ACTG2, GAREM1, MISO1, PLEKHD1, REEP3, OGFOD3, OSTC, ASMTL, ADAMTSL1, KIN, MIGA1, OSBPL2, SLC27A4

Decreased expression (133):
SLA2 EID1 CIART TPGS1 ECH1 CKB C1RL MKRN1 DQX1 ALPG MCHR1 NOX1 C10orf67 RPA4 OR2AJ1 GPR37L1 FADS6 TACSTD2 CSAG3 FAM131C TNFRSF6B C5orf46 MFAP4 LRRC38 A1CF
RGS4 RIPPLY2 LRRTM2 RASA4 SPEF1 DUXB CYP2E1 UPK3B NRN1 COX6A2 P2RX3 C3orf80 NFAM1 PCDHGA2 SPHKAP SYBU LIMS2 HTRA3 LMAN2 ILRUN NUDT22 POMC GNB4 OR2H2 RIPPLY3
PLK2 TMEM169 PRKACB SGO2 ZNF578 ZNF551 RET ZNF846 NCKIPSD NUDT13 DSTN SORCS1 PSAT1 SNX3 CKM CYSRT1 SLC5A8 TGOLN2 ACSL6 OR2A12 DLGAP1 FAM120B SERTAD4 ACTMAP MDGA2
TRIOBP ELL EDC4 KANSL1L LRRC57 COG5 CCPG1 BCOR RIN2 PPP1R36 APOLD1 C1orf56 RUNX2 PCSK9 UIMC1 MAPK1IP1L FOXN4 OXCT2 NUTM2G NLRC3 DUSP26 MUC6 ITPRID1 MMP21 FEZ2
ECRG4 ATRX BZW2 RNF212 SGF29 FYRD1 GPRC5C PGBD1 ANXA3 CPTP CFAP144 PSMC1 TOE1 TAX1BP1 CRYGS ENDOG ITPR1 TBP TNNI3 PTPN1 IL17RB LDLRAD3 IGDCC3 NTF4 FSD2
C6orf52 ERICH2 GTF2F2 PCYT1B AK3 ATP6V0C VPS39 CENPF
